Prostate Organoid Culture Foxa1 GSE128666 2
Mus musculus, Enrichr library RNAseq Automatic GEO Signatures Mouse

Study: GSE128666
Set type: genes differentially expressed between conditions of a GEO RNA-seq study

Up-regulated or higher (250):
1810009A15Rik, A430005L14Rik, Aars1, Abce1, Abcf2, Aen, AI467606, Ak1, Aldh18a1, Aldh3b2, Anapc1, Anxa11, Api5, Atp10a, Atp10d, Atp8b1, Babam1, Bccip, Bcl2l11, Bid, Bop1, Brix1, Bysl, C77370, Cachd1,
Ccdc88b, Ccne1, Ccnyl1, Cd14, Cdc34, Cep76, Cerk, Cgnl1, Chchd4, Clca3b, Cmtr2, Col8a1, Cpe, Cpt1a, Cyb5b, Dcaf17, Dctd, Ddx31, Ddx39a, Def8, Dgat2, Dlat, Dnaja2, Dnajc8, Dnmt3b,
Dph6, Dtd1, Dyrk3, E2f4, Ebna1bp2, Eda2r, Eef1g, Efl1, Eif2b3, Eif2s2, Emp2, Erp29, Exoc6b, Exosc10, Fam98a, Fam98b, Fermt1, Foxk2, Gadd45b, Gapvd1, Gars1, Gart, Gcnt2, Gcnt3, Glce,
GM11518, Gm4366, Gm6741, Grk2, H60c, Hagh, Haus2, Hecw2, Herpud1, Hic1, Hmga2, Hspa9, Htr1b, Htra2, Il18rap, Ing1, Rif1, Ints10, Irf1, Isyna1, Itga2, Itpa, Itpripl2, Jagn1, Kars1,
Kcnb1, Krtap3-2, Ldlrad4, Letm1, Lmbrd2, Lmtk2, Ly6a, Lzic, Macroh2a1, Maoa, Mapk6, Mavs, Mboat1, Lpcat4, Mmp20, Mmp7, Mpzl1, Mrps5, Nacc1, Nav2, Ndufs1, Neurl3, Nfe2l2, Nhlrc2, Nhp2,
Ninj2, Nip7, Nol9, Nop10, Nop2, Ntmt1, Nudc, Nudcd2, Nup188, Nup93, Odf2, Omp, Opa1, Padi3, Parl, Pdf, Pfdn1, Phb1, Pigq, Plau, Plekha3, Pmaip1, Pmpca, Polr1e, Polr2f,
Pomgnt1, Ppm1g, Ppp1r8, Prom2, Prpf40a, Psmb10, Psmb3, Psmb7, Psmd1, Psmd2, Psmd7, Psmg2, Ptp4a3, Ptpa, Pura, Pycr1, Rab3b, Rad23a, Rae1, Rai14, Rcl1, Rexo4, Rgl3, Rnf208, Rom1,
Rpap3, Rpl35rt, Rpl8, Rpp38, Rrn3, Rrp12, Rrp9, S100a2, S100a3, Sack1g, Scamp5, Scml4, Sec13, Senp1, Senp5, Septin5, Serpina9, Sf3a3, Sf3b3, Sh3bgrl2, Slc25a25, Slc35c1, Slc37a2, Slc39a4, Slc9a2,
Slc9a4, Slco4a1, Smarca4, Smim12, Smim3, Spink5, Spire2, Srm, Ssrp1, Stard7, Stk4, Strap, Surf6, Taf3, Taf5l, Tarbp1, Tars1, Tbl3, Tgfb1, Timm10, Tmem141, Tmem184b, Tmem248, Tmprss11e, Tnfsf4,
Tpst1, Trmt6, Tulp3, Txnrd1, Umps, Uox, Urb1, Urb2, Usp39, Ust, Utp4, Vasp, Vav2, Wdr5, Wdr76, Wnt5a, Wwc2, Xk, Xpnpep3, Yap1, Yars1, Zfp106, Zfp2, Zfp268, Zmynd19

Down-regulated or lower (250):
1810030O07Rik, 9930012K11Rik, AAdacl4fm3, Ackr4, Acot1, Acot11, Acot6, Adam28, Adamdec1, Adgrl2, Agl, AI661453, AI846148, Ak3, Aldh3a1, Ankmy1, Ap1g2, Appl2, Arap1, Arhgap12, Arhgap18, Arhgef26, Arhgef38, Asrgl1, Atg14,
Atp8a2, Atp8b5, Atxn3, B4galnt2, BB114814, Bche, Bkgd, Btd, Cacna2d1, Camk2d, Camta1, Capn7, Ccdc92b, Ccni, Cdadc1, Cdcp3, Ces2g, Cfap20dc, Cfl2, Chit1, Chpt1, Chst10, Clcn4, Cldn10, Cntln,
Cobl, Copz2, Coxfa4l2, Cpq, Ctdspl, Cyp4a10, Dach1, Dcaf6, Decr1, Dhrs7, Dnajc3, Dpysl3, Dram2, Dtnb, Dtx1, Dync2i1, Dzip1, Eef2k, Efr3b, Ehhadh, Eif2s3y, Elac1, Emb, Eml5, Epb41l4b,
Epha7, Ephx1, Epm2a, Evc, Fam149b, Fam53b, Fam98c, Faxc, Fbxl2, Fggy, Fhdc1, Fnbp1l, Fyn, Galnt5, Gata2, Gm15443, Gm2568, Gnai1, Gne, Golph3l, Gpa33, Gpr160, Greb1l, H2-Q7, H2af-ps2,
H3c14, Hdgfl3, Hdx, Hoxa3, Hoxb3, Ift88, Insl6, Ints6l, Itm2a, Kcnj2, Kctd21, Kdm4b, Kidins220, Kirrel3, Klc3, Klhl13, Lactb2, Lamtor3, Liph, Lratd1, Lrif1, Lrig2, Lrrc31, Lrrk2, Magee1,
Mbnl2, Med12l, Med20, Mef2c, Mfsd11, Mfsd12, Midn, Mpp3, Mrc2, Myo6, Naip1, Naip2, Naip3, Naip5, Nectin3, Ngef, Nhlrc3, Nkx3-1, Nlrc5, Nostrin, Nrep, Nrk, Ntrk2, Nxph4, Or1ab2,
Osgin2, P2rx2, Pacs2, Palmd, Paqr7, Parm1, Parp6, Pbxip1, Pcdhga6, Pcf11, Pde2a, Pde5a, Peli2, Phc3, Phf11d, Plcb4, Plekhh1, Pnpla8, Pof1b, Popdc2, Ppa2, Prkab2, Prkcd, Pros1, Ptgr1,
Pyroxd2, Pyy, Rab27b, Rab2b, Rab5b, Ranbp6, Rasef, Rbm12b1, Rftn2, Rnasel, Rnf103, Rnf13, Rnft1, Sack1f, Sel1l, Selenop, Serf1, Setd3, Sgpp1, Sh2d4b, Six1, Slc1a2, Slc25a51, Slc35a3, Slc35a5,
Slc5a8, Slit2, Sorbs3, Sort1, Sox21, Spata2l, Sqor, Srrm4, Stag3, Supt20, Tbc1d4, Tcaf2, Tcf24, Tcf7l2, Tdp2, Tead2, Tet1, Tet2, Tgm2, Tgm5, Tigd5, Tlcd4, Tmem229b, Tmlhe, Trappc6b,
Trim2, Tspan17, Ttyh2, Txndc16, Tzmp1, Ube2e2, Vezt, Vim, Wfs1, Wnt11, Zfp267, Zfp334, Zfp386, Zfp422, Zfp57, Zfp619, Zfp62, Zfp639, Zfp711, Zfp729a, Zfp820, Zfp839, Zfp935, Zfpm2, Zxdc
